CPC008 MCF7 6H-ncgc00167398-02-10.0
Homo sapiens, Enrichr library LINCS L1000 Chem Pert

Set type: genes differentially expressed after treatment with a drug or compound
Resource: https://clue.io/

Up-regulated or higher (65):
- FAM149B1 (family with sequence similarity 149 member B1)
- EGFR (epidermal growth factor receptor)
- ERLIN1 (ER lipid raft associated 1)
- AHSA1 (activator of HSP90 ATPase activity 1)
- CCL25 (C-C motif chemokine ligand 25)
- INHBE (inhibin subunit beta E)
- ZNF586 (zinc finger protein 586)
- BBS4 (Bardet-Biedl syndrome 4)
- ANKRD12 (ankyrin repeat domain 12)
- CTRB2 (chymotrypsinogen B2)
- CD81 (CD81 molecule)
- NREP (neuronal regeneration related protein)
- CYP2A7 (cytochrome P450 family 2 subfamily A member 7)
- EP300 (EP300 lysine acetyltransferase)
- IGHM (immunoglobulin heavy constant mu)
- DPM2 (dolichyl-phosphate mannosyltransferase subunit 2, regulatory)
- USP14 (ubiquitin specific peptidase 14)
- ARHGAP19 (Rho GTPase activating protein 19)
- PTPRC (protein tyrosine phosphatase receptor type C)
- HNF4G (hepatocyte nuclear factor 4 gamma)
- NALF1 (NALCN channel auxiliary factor 1)
- PTK2B (protein tyrosine kinase 2 beta)
- PPP2R5D (protein phosphatase 2 regulatory subunit B'delta)
- LYRM1 (LYR motif containing 1)
- AK2 (adenylate kinase 2)
- CDC14B (cell division cycle 14B)
- EML3 (EMAP like 3)
- BSPRY (B-box and SPRY domain containing)
- BNC2 (basonuclin zinc finger protein 2)
- ATP6V0E1 (ATPase H+ transporting V0 subunit e1)
- GCFC2 (GC-rich sequence DNA-binding factor 2)
- RAD50 (RAD50 double strand break repair protein)
- AGL (amylo-alpha-1,6-glucosidase and 4-alpha-glucanotransferase)
- CFH (complement factor H)
- HSPH1 (heat shock protein family H (Hsp110) member 1)
- ABCA5 (ATP binding cassette subfamily A member 5)
- HSP90B1 (heat shock protein 90 beta family member 1)
- SH3BP5 (SH3 domain binding protein 5)
- DNAI2 (dynein axonemal intermediate chain 2)
- DTL (denticleless E3 ubiquitin protein ligase adapter)
- APEH (acylaminoacyl-peptide hydrolase)
- HLF (HLF transcription factor, PAR bZIP family member)
- CDHR1 (cadherin related family member 1)
- MMP1 (matrix metallopeptidase 1)
- ARHGAP22 (Rho GTPase activating protein 22)
- ASPN (asporin)
- HLTF (helicase like transcription factor)
- GTPBP1 (GTP binding protein 1)
- AOX1 (aldehyde oxidase 1)
- CLDN7 (claudin 7)
- XYLB (xylulokinase)
- ARHGAP28 (Rho GTPase activating protein 28)
- HEMK1 (HemK methyltransferase 1, mitochondrial release factors N(5)-glutamine)
- HEBP1 (heme binding protein 1)
- GPR22 (G protein-coupled receptor 22)
- TAF1A (TATA-box binding protein associated factor, RNA polymerase I subunit A)
- CASKIN2 (CASK interacting protein 2)
- CRBN (cereblon)
- CENPC (centromere protein C)
- DICER1 (dicer 1, ribonuclease III)
- CLN3 (CLN3 lysosomal/endosomal transmembrane protein, battenin)
- AP2S1 (adaptor related protein complex 2 subunit sigma 1)
- MELK (maternal embryonic leucine zipper kinase)
- ANKRA2 (ankyrin repeat family A member 2)
- ATP2B4 (ATPase plasma membrane Ca2+ transporting 4)

Down-regulated or lower (47):
BRAP, CPOX, EGFR, DCAF7, ELK4, PLEKHH3, COL4A3, APOBEC3G, AVEN, NAV2, SNAPC3, SLC29A1, BMP7, ACOX3, TEAD3, AGXT, PPFIBP2, NRAS, DSP, EYA2, PPIA, DAAM2, KRAS, MFNG, GPX1,
LSR, LRPAP1, ETAA1, ADCY9, HBS1L, PPP1R9A, CEP72, CRYZ, MAP4K5, BABAM2, MTCL1, ATP2B2, PPP1R14B, ST7, PLSCR2, MYLK, AUP1, DEFB1, FGFR2, MEST, KCNJ5, PFKL
